Organism: Homo sapiens
Source: Enrichr library HDSigDB Human 2021
Set type: gene signatures collected for Huntington's disease research
Resource: https://www.hdinhd.org/

Genes (130):
- ABCB8 (ATP binding cassette subfamily B member 8)
- ABCF2 (ATP binding cassette subfamily F member 2)
- ABCF2-H2BK1 (ABCF2-H2BK1 readthrough)
- ABI3BP (ABI family member 3 binding protein)
- ACVR1C (activin A receptor type 1C)
- ADORA2A (adenosine A2a receptor)
- ANKRD35 (ankyrin repeat domain 35)
- ANKRD63 (ankyrin repeat domain 63)
- AQP1 (aquaporin 1 (Colton blood group))
- ARHGEF39 (Rho guanine nucleotide exchange factor 39)
- ARMCX6 (armadillo repeat containing X-linked 6)
- ARPP19 (cAMP regulated phosphoprotein 19)
- ARPP21 (cAMP regulated phosphoprotein 21)
- ARR3 (arrestin 3)
- ATP6V1C2 (ATPase H+ transporting V1 subunit C2)
- B3GAT1 (beta-1,3-glucuronyltransferase 1)
- B4GALT7 (beta-1,4-galactosyltransferase 7)
- CACNB3 (calcium voltage-gated channel auxiliary subunit beta 3)
- CACNG1 (calcium voltage-gated channel auxiliary subunit gamma 1)
- CD4 (CD4 molecule)
- CFAP92 (cilia and flagella associated protein 92 (putative))
- CGA (glycoprotein hormones, alpha polypeptide)
- CHN1 (chimerin 1)
- CHRM4 (cholinergic receptor muscarinic 4)
- CIART (circadian associated repressor of transcription)
- CLSPN (claspin)
- CMC2 (C-X9-C motif containing 2)
- CNR1 (cannabinoid receptor 1)
- CNTN6 (contactin 6)
- COL4A4 (collagen type IV alpha 4 chain)
- CYP2A13 (cytochrome P450 family 2 subfamily A member 13)
- CYP2A6 (cytochrome P450 family 2 subfamily A member 6)
- CYP2A7 (cytochrome P450 family 2 subfamily A member 7)
- DBP (D-box binding PAR bZIP transcription factor)
- DDIT4L (DNA damage inducible transcript 4 like)
- DGAT2L6 (diacylglycerol O-acyltransferase 2 like 6)
- DMKN (dermokine)
- DPYSL4 (dihydropyrimidinase like 4)
- DSG1 (desmoglein 1)
- DZIP1 (DAZ interacting zinc finger protein 1)
- EEF2 (eukaryotic translation elongation factor 2)
- ENPP5 (ectonucleotide pyrophosphatase/phosphodiesterase family member 5)
- EPHB6 (EPH receptor B6)
- FGF3 (fibroblast growth factor 3)
- GALNS (galactosamine (N-acetyl)-6-sulfatase)
- GIPC2 (GIPC PDZ domain containing family member 2)
- GPD1 (glycerol-3-phosphate dehydrogenase 1)
- GPM6B (glycoprotein M6B)
- GPX6 (glutathione peroxidase 6)
- GRIK2 (glutamate ionotropic receptor kainate type subunit 2)
- GRK4 (G protein-coupled receptor kinase 4)
- HOOK2 (hook microtubule tethering protein 2)
- HTR2C (5-hydroxytryptamine receptor 2C)
- ID4 (inhibitor of DNA binding 4)
- IFI27 (interferon alpha inducible protein 27)
- IFI27L1 (interferon alpha inducible protein 27 like 1)
- IFI27L2 (interferon alpha inducible protein 27 like 2)
- IL17RC (interleukin 17 receptor C)
- ITPKA (inositol-trisphosphate 3-kinase A)
- KCNAB1 (potassium voltage-gated channel subfamily A regulatory beta subunit 1)
- KCNG1 (potassium voltage-gated channel modifier subfamily G member 1)
- KCNH4 (potassium voltage-gated channel subfamily H member 4)
- KCNJ4 (potassium inwardly rectifying channel subfamily J member 4)
- KLHL1 (kelch like family member 1)
- KRT9 (keratin 9)
- LIPG (lipase G, endothelial type)
- LRRC10B (leucine rich repeat containing 10B)
- MAN1C1 (mannosidase alpha class 1C member 1)
- MAS1 (MAS1 proto-oncogene, G protein-coupled receptor)
- MDK (midkine)
- MORC4 (MORC family CW-type zinc finger 4)
- MYO7B (myosin VIIB)
- NETO2 (neuropilin and tolloid like 2)
- NOP14 (NOP14 nucleolar protein)
- NPL (N-acetylneuraminate pyruvate lyase)
- NPY1R (neuropeptide Y receptor Y1)
- NRN1L (neuritin 1 like)
- ODF4 (outer dense fiber of sperm tails 4)
- PCDH20 (protocadherin 20)
- PCDHB3 (protocadherin beta 3)
- PCSK9 (proprotein convertase subtilisin/kexin type 9)
- PDE1B (phosphodiesterase 1B)
- PENK (proenkephalin)
- PHEX (phosphate regulating endopeptidase X-linked)
- PIPOX (pipecolic acid and sarcosine oxidase)
- PLCXD1 (phosphatidylinositol specific phospholipase C X domain containing 1)
- PLK5 (polo like kinase 5 (inactive))
- PMEPA1 (prostate transmembrane protein, androgen induced 1)
- POMC (proopiomelanocortin)
- PPP1R1A (protein phosphatase 1 regulatory inhibitor subunit 1A)
- PPP1R1B (protein phosphatase 1 regulatory inhibitor subunit 1B)
- PPP4R4 (protein phosphatase 4 regulatory subunit 4)
- PRL (prolactin)
- PTPRO (protein tyrosine phosphatase receptor type O)
- PWWP2B (PWWP domain containing 2B)
- RASL10A (RAS like family 10 member A)
- RBM34 (RNA binding motif protein 34)
- RBP4 (retinol binding protein 4)
- RFC5 (replication factor C subunit 5)
- RFX2 (regulatory factor X2)
- RGS14 (regulator of G protein signaling 14)
- RGS4 (regulator of G protein signaling 4)
- RPS6KA4 (ribosomal protein S6 kinase A4)
- RRM2B (ribonucleotide reductase regulatory TP53 inducible subunit M2B)
- RSPO1 (R-spondin 1)
- SBSN (suprabasin)
- SCN4B (sodium voltage-gated channel beta subunit 4)
- SEC14L3 (SEC14 like lipid binding 3)
- SFMBT2 (Scm like with four mbt domains 2)
- SLC4A11 (solute carrier family 4 member 11)
- SLN (sarcolipin)
- SOHLH1 (spermatogenesis and oogenesis specific basic helix-loop-helix 1)
- SPATA21 (spermatogenesis associated 21)
- SPMAP2 (sperm microtubule associated protein 2)
- ST8SIA3 (ST8 alpha-N-acetyl-neuraminide alpha-2,8-sialyltransferase 3)
- STEAP4 (STEAP4 metalloreductase)
- TAF4B (TATA-box binding protein associated factor 4b)
- TBL1XR1 (TBL1X/Y related 1)
- TCF7 (transcription factor 7)
- TMEM114 (transmembrane protein 114)
- TMEM72 (transmembrane protein 72)
- TMPRSS6 (transmembrane serine protease 6)
- TNNT2 (troponin T2, cardiac type)
- TOMM70 (translocase of outer mitochondrial membrane 70)
- TRAIP (TRAF interacting protein)
- UPB1 (beta-ureidopropionase 1)
- VRK1 (VRK serine/threonine kinase 1)
- WNT4 (Wnt family member 4)
- XRCC5 (X-ray repair cross complementing 5)
- ZP1 (zona pellucida glycoprotein 1)

Gene set: CAG Length-Dependent Genes In 2 Mon Mouse Striatum PMID26900923
Study: PMID:26900923
